Gene list: hyperthermicshock GSE48398 mcf7:354
Species: Homo sapiens
Database: Enrichr library MCF7 Perturbations from GEO
Study: GSE48398
Set type: genes differentially expressed in MCF7 cells after a perturbation
Resource: http://www.ncbi.nlm.nih.gov/geo/

Up-regulated or higher (111):
ACTG1 ALDOA ANXA2P2 ARL16 BMS1P1 BTF3 CCNI CCR6 CSRP1 EEF1G EIF1 EIF4A1 ENO1 F2R FAM177A1 FARSB FLJ43681 FTL GAPDH GGA1 GJC1 IFI6 IL18 ITPK1-AS1 KCNH6
KRT8 LOC729603 LRRC74BNL MSH3 MYL12B NOP53 ORC6 PABPC1 PCLAF PDCD7 PFDN5 RAMP2-AS1 RIMBP3 RMRP RN7SK RN7SL1 RNA18S5 RNA28S5 RNA5S9 RNU1-1 RNU1-28P RNU1-3 RNU4-1 RNU4-2 RNU6-1
RNU6-15P RNU6ATAC RNVU1-18 RNVU1-7 RNY5 ROCK2 RPL12 RPL17 RPL19 RPL19P12 RPL21 RPL23 RPL24 RPL26 RPL27 RPL31 RPL36 RPL39 RPL4 RPL7A RPLP0 RPLP1 RPLP2 RPPH1 RPS13
RPS15A RPS16 RPS17 RPS18 RPS20 RPS25 RPS27A RPS4X RPS5 RPS6 RPS8 RPS9 RPSA RRP7BP S100A10 SHCBP1 SLC16A12 SLC71A3P SNAR-A1 SNORD3A SNORD3C SNORD3D SRSF5 SSR4 TCAF1
TFF1 TKT TMSB10 TNFRSF12A TOMM7 VTRNA1-1 XTBD1 YBX3 ZFAS1 ZNF430 ZNF674

Down-regulated or lower (489):
KHDRBS1, PGRMC1, EPCAM, PSMD7, KPNB1, GLTP, VEZF1, GID8, RNF114, NFKBIA, MRPL51, EIF4A2, ATP6V1D, ARPP19, STRA13, RXRA, STK4, MRPL41, RPL18, TMEM123, UBE2T, NEDD8, CAMLG, RAD51C, GPD1L,
TMED10, CKS1B, CXXC5, NDUFB8, PFN1, HSPD1, RAB31, CDK4, YWHAQ, CAPZA2, DKC1, NDUFS3, SNRPF, YWHAZ, EIF4G2, HMGN1, ESR1, SYNCRIP, COX6C, CDH1, PCNP, CAB39, SLC7A5, FOXA1, SRSF2,
MAT2A, MLEC, TMA7, JARID2, DCAF7, TMBIM6, TFRC, COX5B, NRDC, NBN, ISOC1, ATIC, ATXN7L3B, DYNLL1, RPN1, LMNB1, SOD1, IFITM2, ETF1, SARAF, RHOBTB3, ATP9A, GMFB, HSPH1, PRPF8,
PFKFB4, PTPN11, C9orf78, CD24, MCM3, UGDH, PEX11B, S100A9, RPL15, SYPL1, PIK3R2, SCD, PPP1CC, TSPAN13, FAM20B, CRKL, SEC61A1, MRPS10, NET1, HNRNPK, LARP4B, COX8A, GLRX5, H1-0, GNS,
ANP32B, MSRB1, TMEM64, THOC7, C17orf58, CYP1B1, PLOD2, TRRAP, PTBP3, VDAC1, ESYT1, FBP1, SLC7A2, GTF2A2, NQO1, UBE2C, PFKFB3, EFR3A, SEPTIN9, MAL2, DNAJC9, TMEM87A, TUG1, BASP1, NOL11,
SLC44A1, NMD3, PSMB7, PSMB5, MAPK6, HSPA8, EIF4A3, RAB11A, DNAJB11, HSPA1A, CLNS1A, EIF4H, RPL13AP5, FUBP3, CCND1, SPTSSB, HMGCS1, SUMO3, THAP12, TUBA1C, IFITM3, PSMA4, CFL1, NDUFB3, ATP6V1A,
RCN2, RAB10, CA12, ZMPSTE24, ITGB1, PRMT6, XBP1, XPO1, PARP1, MYLIP, CMC2, VBP1, TRIM37, PRSS23, NAA20, HNRNPA0, PCBP1, SSR1, RPL3, TRMT112, SPPL2A, ESYT2, HSPA1B, RRAGA, JUND,
HSBP1, NPIPB5, SRSF1, EVL, HNRNPAB, CSK, NDUFB2, SEPTIN2, IMP3, CALM2, DERL1, DNAJB1, RBM14, CDK2AP1, YWHAH, EEF1A1, TMED2, ZMIZ1, RAC1, OST4, YY1, SNRPA1, CD81, DYNC1LI2, MYO5C,
PDXK, SLC35A1, HES4, PNPO, HENMT1, TMEM203, RHPN2, SLC25A5, LDHA, EEF2, CENPB, SEC11A, PRDX3, LRATD2, CHLSN, NDUFS8, SPTSSA, KCTD3, GLO1, UQCRFS1, MRFAP1, EPN1, H3-3A, DYNC1H1, WASHC5,
CDC50B, KDM5B, STARD7, COQ10B, MLPH, G6PD, SMIM14, ERH, SFT2D1, MYB, TRAM1, PTPN1, SFXN1, HSP90AA1, DAZAP2, AKT1, SLC39A6, RHEB, TMX1, METAP1, NCOA3, HNRNPD, C5orf15, TBCA, PSMB4,
WBP2, RAB7A, KBTBD2, ZFYVE21, BHLHE40, TOP2B, PRC1, PDCD6, PJA2, PPP2CA, SAE1, PSMA5, POLR2G, MKRN1, RMI2, HILPDA, CCT8, LAMA5, ADIPOR2, RPS11, SRRM2, METAP2, DDIT4, PPM1D, SEC23B,
TUBB, LMBR1, TRMT5, PSMC2, CPNE3, PSMD6, PABPC4, ZBTB33, CDV3, IARS2, ITGAV, PDXDC1, MTPN, TIMELESS, HNRNPR, SH3GLB2, NDUFA8, H2AJ, SNX27, NAP1L4, NDUFA3, ETFA, TUBA1A, SGSM2, GATAD2A,
HECTD1, BNIP3, LOC613037, ADM, ZFAND5, GNB1, EEIG2, SLIRP, ARL6IP1, GHITM, SERPINA3, CDC25B, CDCA5, B4GALT5, ATAD2, TRAPPC4, SRP54, TPD52L2, PIGY, TRIM33, CALM1, RPL30, TANC2, ID3, SCARB2,
SEC16A, CALM3, CETN2, RPL13AP20, POLR2A, MSH6, COX17, PRXL2A, RCC2, PCMT1, TXN, MT2A, PARK7, ATP5F1A, DHX15, RPL27A, BMI1, GOLGA3, CYBA, ATP5F1B, ATP6V1G1, SQLE, SRP9, SEM1, PSMB2,
ARPC1A, RPRD1A, MRGBP, HDDC2, TPT1, RPL35, ACTR2, NRIP1, POLR2H, DBI, TSEN34, DPM1, FEN1, IGFBP5, ZNF217, SET, HSPA9, IFI27, NDUFAB1, NDUFA1, RABGAP1, ATP6V0E1, GABARAPL2, PRDX6, SPCS1,
NR2F2, SNRPG, CLPTM1L, DNMT1, CTNNA1, HSP90B1, CEBPB, NUCKS1, AARS1, CSTB, ZDHHC7, MCM6, RPS12, NSUN2, H2BC21, ARPC5, PSMC6, EIF4B, HNRNPM, TUBA1B, TMED10P1, HEATR6, CNOT11, NDUFV2, ELF1,
RPL36AL, BAMBI, HACD2, RRM1, TENT5A, HPRT1, CSE1L, H3P6, UBE3C, LITAF, IER3, LASP1, MTCH1, IRS1, UBXN4, RPS6KB1, POLE3, H4C3, DHX40, DNAJA1, BCAP31, TYMS, VMA21, ATP5MG, MAPRE1,
LDLR, UBP1, SEC61B, MTDH, RAB22A, TBK1, FAM120A, S100A8, MYL6, CYB5B, CITED2, DDX21, SRSF9, TSPAN3, GATA3, SURF4, IRAK1, CCDC6, DDX18, HDAC1, PRKAR1A, PRDX1, POGK, PSMB1, TMBIM4,
STRAP, RPA3, REEP5, APPBP2, SNX3, ALKBH5, DDT, H2AZ1, ATP5PB, TOP2A, JTB, SUZ12, BTG1, YTHDF1, ELP2, MORF4L2, LAPTM4B, PTBP1, TACSTD2, AP4E1, FASN, TOMM20, SUPT16H, TMEM59, COX7C,
TRIP6, PSAP, LAGE3, ATP6AP2, TUBB4B, SULF2, PAM, TTC3, PPP1R14B, CHSY1, VMP1, PURB, AP2S1, HNRNPA2B1
